CPC005 A375 24H-zm 39923 hydrochloride-10.0
Homo sapiens, Enrichr library LINCS L1000 Chem Pert

Set type: genes differentially expressed after treatment with a drug or compound
Resource: https://clue.io/

Up-regulated or higher (64):
ABR ALG8 AOX1 APOE ARID4B ARL6IP1 ATP2B3 BRWD1 BSPRY BTF3P11 C11orf71 CCDC25 CCDC59 CCND2 CD44 COPS8 CRYGB CRYGC DR1 EI24 EXOSC4 FOXC2 GUF1 HNF4G IGHM
IL22RA1 INVS ISYNA1 ITGA4 ITGB1BP1 ITGB3 ITPR1 KLHL26 NPEPL1 NQO2 NR0B1 NR0B2 NR3C1 NR4A2 NREP NRG1 ODR4 PATJ PIH1D1 PKLR PLSCR2 PODNL1 PRCP PTK2B PTMA
RAD50 REEP4 RNF34 RPA1 RPL18 RREB1 SLC29A1 SMYD3 SPINK2 TADA3 TRPM3 UBQLN2 UTP25 YME1L1

Down-regulated or lower (22):
COPZ1, PPIG, CNPPD1, COMT, ADD3, DNAH3, GPRASP3, RRN3, C6orf62, BICD2, ARFRP1, APC2, KNOP1, AP3S2, DNPH1, GTF2I, FZD7, ALDH6A1, ASS1, EDNRB, MAPKBP1, SLC1A4
